Modes Smad2 Nodal Chip GSE77454 4
Mus musculus, Enrichr library RNAseq Automatic GEO Signatures Mouse

Study: GSE77454
Set type: genes differentially expressed between conditions of a GEO RNA-seq study

Up-regulated or higher (250):
Rars1 Hmgn2 Tubb4b Cul4b Hprt1 Hsp90b1 Hmgcs1 Hmgn1 Peg10 Slc2a3 Set Ost4 Dusp5 Nkx1-2 Dpy30 Hells Lap3 Phf5a Tbrg4 Kdm3a Mrpl11 Id3 Hsph1 Cdk1 Tpi1
Nhp2 P4ha1 Bnip3 Smn1 Phlda2 Cdc25a Ranbp1 Emb Topors Rpl41 Tra2b Cnbp Rpl7l1 Anp32a Psmb7 Egln1 Irx3 Slbp Gnl3 Pgam1 Dcaf12l1 Tpm4 Cdx2 Msmo1 Txn1
Gm9761 Higd1a Nup37 Mettl9 Ppia Uhrf2 Arrdc3 Insig1 Loxl2 Rrm2 Egr1 Zfp36l2 Mt1 Prdx1 Klhdc4 Timcc Gm13461 Rnps1 Lsm3 Dusp1 Lhpp Erh Rbp1 Dynll1 Nucleolin
Srsf3 Rbbp7 Pfn1 Fkbp4 Id1 Mrpl51 Cct7 Greb1l Tceal8 Gpx4 B3gnt7 Cct3 Sf3b3 Prpsap2 Odc1 Vamp3 Hspe1 U2af2 Rsrc2 Gmnn Nasp Lsr Eif2s1 Rgma Dnaja1
Fam162a Rbm8a Hspa8 Id2 Porcn Fzd10 Rps27l Cited2 Usp3 Ppa1 Grwd1 Pa2g4 Brix1 Cdk4 Pgk1 Hnrnpf Snu13 Pclaf Apex1 Hnrnpm Hspa5 Dut Ctps1 Nop16 Hspd1
Idi1 Snrpd1 Nop2 Sall4 Eif5 Ccne1 Ier2 Actg1 Ythdc1 Psmc5 Prelid1 Msx2 Kpnb1 Bzw1 Lin28a Ube2c Dipk2a Klf6 Gapdh Mcm7 Gm15459 Snrpa1 Gdf3 Rabggtb Prpf38a
Ubc Hmgcr Cdca5 Dtl 1810009A15Rik Hat1 Nifk Nudt4 Nup35 Ccn1 Cfl1 Mrpl12 Rhob Cd209c Gap43 Cse1l Ldha Myl6 Srsf7 Eno1 Tpm1 Drg2 Fos Hsp90aa1 Pwp1
Eif5a Tma7 Fau Grsf1 Hnrnpab Fignl1 Alkbh1 Cops5 U2af1 Eef1d Eif4a1 Slc16a3 Snrnp40 U2surp Prmt1 Zfp326 Cxcl12 Tfap2c Polr2m Slc30a1 Ak4 Msx1 Psma3 Ldlr Pdia3
Wnt8a Hnrnpa1 Ifrd1 Snx5 Gm8355 Ddx18 Birc5 Ak2 Rpf2 Rbm12 Jun Plekha2 D8Ertd738e Naca Ywhah Mix23 Nedd8 Lsm6 Sec61g Nme1 Snrpg Meis2 Rbmxl1 Polr2d Brd2
Eif4a2 Rpl36al Dhx9 H2ac25 Eif4a3 Exo1 Emg1 Snrpe Hnrnpc Slc2a1 Mt2 Taf1d Ccnl1 Tnfrsf19 Hnrnpl Ywhaq Tuba1b Eno1b Atp5pb Btf3 Klf2 Sqle Tmsb4x Amotl2 Ran

Down-regulated or lower (250):
Aars1, Abca2, AC152063.15, Adam12, Adarb2, Adgrl2, Ago1, Ago2, Agpat3, Akna, Akt3, Aldh18a1, Aldh1l2, Ampd2, Ankrd44, Ap3b2, Appl2, Arglu1, Arhgef2, Arl14ep, Arrdc4, Asns, Atf5, Atp10d, Atp13a2,
Atp13a3, Atp1a3, Atxn2l, AW549877, BC030336, Bcat1, Bltp3a, Bmf, Calca, Calcr, Camk2b, Cars1, Cbx7, Ccpg1, Cd59a, Cd59b, Cdkn1b, Cds2, Cep170b, Cers4, Cftr, Chac1, Chst15, Cnpy1, Cnr1,
Cpeb1, Crebrf, Cripto, Cth, Cyfip2, Dclk1, Dclk2, Ddit3, Deptor, Dnmt3a, Dtna, Dtx3, Dync1h1, Dynlt1c, Eef2, Ehd3, Enpp2, Enpp3, Eomes, Etnk1, Etv1, Fam171b, Fn1, Fnip1, Gaa,
Gars1, Ghitm, Gm13340, Gm29216, Gm38393, Gpt2, Grina, Grn, H1f0, Hdac5, Heca, Hectd1, Herpud1, Hhip, Hip1r, Hipk1, Hivep1, Iars1, Igsf3, Il17rd, Insr, Ints6l, Iqgap1, Irs4, Itga6,
Itpr1, Kdm6b, Kif1a, Kif21b, Kif5a, Klc4, Klhl24, Lama5, Lamb1, Lamb2, Lamc1, Larp1, Larp7, Larp7-ps, Lbh, Leng8, Lgr4, Lifr, Lratd2, Mafg, Magel2, Mapkapk3, Marchf6, Mars1, Mbd6,
Mcoln1, Mef2d, Megf8, Mib2, Mroh1, mt-Atp6, mt-Atp8, mt-Co1, mt-Co2, mt-Co3, mt-Cytb, mt-Nd1, mt-Nd4, mt-Nd4l, mt-Nd5, Psap, Mthfd2, Mthfr, Mycl, Nars1, Ncam1, Nfe2l1, Nid2, Nopchap1, Nr2c2,
Nrcam, Ogdhl, Ogt, Oprk1, Optn, Otub2, Pabpc1, Palld, Pck2, Pcmtd1, Phc1, Phf10, Pitx2, Pkdcc, Plekha1, Pmepa1, Pnisr, Pnpla6, Ppp1r15b, Prickle2, Prrc1, Psat1, Ptprd, Lars1, Ptprs,
Pycr1, R3hdm2, Radil, Rbm33, Rc3h2, Rftn2, Rims3, Rassf4, Rps6ka2, Rsrp1, Sars1, Satb1, Scamp1, Scarb2, Sesn2, Setx, Sft2d2, Shisa3, Shmt2, Skil, Slc12a6, Slc1a3, Slc1a4, Slc1a5, Slc23a2,
Slc25a37, Slc38a2, Slc3a2, Slc6a15, Slc6a6, Slc6a9, Slc7a1, Slc7a3, Slc7a5, Slc7a7, Snhg11, Snx30, Sort1, Spaar, Spag9, Spen, Steap2, Stk40, T, Taok3, Tbc1d9, Tcn2, Tfdp2, Tmem63a, Tmx4, Tnfaip2,
Tnks, Trh, Trib3, Trim66, Trpm7, Tspan2, Txnip, Ubr2, Ubr5, Ubr7, Utrn, Vat1, Vcl, Vegfa, Vldlr, Wdr26, Wiz, Yars1, Zbtb18, Zfc3h1, Zfp652, Zfp704, Znfx1, Zswim4
